LJP006 A549 24H-PI-103-10
Homo sapiens, Enrichr library LINCS L1000 Chem Pert

Set type: genes differentially expressed after treatment with a drug or compound
Resource: https://clue.io/

Up-regulated or higher (132):
- ABCC3 (ATP binding cassette subfamily C member 3)
- ABL1 (ABL proto-oncogene 1, non-receptor tyrosine kinase)
- ADAM10 (ADAM metallopeptidase domain 10)
- AMIGO2 (adhesion molecule with Ig like domain 2)
- ANXA4 (annexin A4)
- ARMCX1 (armadillo repeat containing X-linked 1)
- ASAH1 (N-acylsphingosine amidohydrolase 1)
- ATF4 (activating transcription factor 4)
- ATP2B1 (ATPase plasma membrane Ca2+ transporting 1)
- ATP9A (ATPase phospholipid transporting 9A)
- BEX3 (brain expressed X-linked 3)
- BHLHE41 (basic helix-loop-helix family member e41)
- BNIP3L (BCL2 interacting protein 3 like)
- C1RL (complement C1r subcomponent like)
- CAMK2N1 (calcium/calmodulin dependent protein kinase II inhibitor 1)
- CAMLG (calcium modulating ligand)
- CAV2 (caveolin 2)
- CCNG1 (cyclin G1)
- CCNG2 (cyclin G2)
- CD55 (CD55 molecule (Cromer blood group))
- CDKN1C (cyclin dependent kinase inhibitor 1C)
- CIRBP (cold inducible RNA binding protein)
- CITED2 (Cbp/p300 interacting transactivator with ED-rich tail 2)
- CREBL2 (cAMP responsive element binding protein like 2)
- CSNK2A2 (casein kinase 2 alpha 2)
- CYP51A1 (cytochrome P450 family 51 subfamily A member 1)
- DDX3Y (DEAD-box helicase 3 Y-linked)
- DUSP4 (dual specificity phosphatase 4)
- DUSP5 (dual specificity phosphatase 5)
- DUSP6 (dual specificity phosphatase 6)
- EGFR (epidermal growth factor receptor)
- EIF4B (eukaryotic translation initiation factor 4B)
- ELOVL4 (ELOVL fatty acid elongase 4)
- ENPP2 (ectonucleotide pyrophosphatase/phosphodiesterase 2)
- EPAS1 (endothelial PAS domain protein 1)
- EPS8 (EGFR pathway substrate 8, signaling adaptor)
- ETHE1 (ETHE1 persulfide dioxygenase)
- FADS1 (fatty acid desaturase 1)
- FASN (fatty acid synthase)
- FAXDC2 (fatty acid hydroxylase domain containing 2)
- FDFT1 (farnesyl-diphosphate farnesyltransferase 1)
- GALC (galactosylceramidase)
- GATA2 (GATA binding protein 2)
- GLRB (glycine receptor beta)
- GOLGA8H (golgin A8 family member H)
- GPNMB (glycoprotein nmb)
- GPX4 (glutathione peroxidase 4)
- GRN (granulin precursor)
- GSN (gelsolin)
- HBP1 (HMG-box transcription factor 1)
- HDAC5 (histone deacetylase 5)
- HMGCR (3-hydroxy-3-methylglutaryl-CoA reductase)
- HPGD (15-hydroxyprostaglandin dehydrogenase)
- IDS (iduronate 2-sulfatase)
- IGBP1 (immunoglobulin binding protein 1)
- IMPDH2 (inosine monophosphate dehydrogenase 2)
- INSIG1 (insulin induced gene 1)
- IRS2 (insulin receptor substrate 2)
- JAM3 (junctional adhesion molecule 3)
- KCNJ2 (potassium inwardly rectifying channel subfamily J member 2)
- KCNMA1 (potassium calcium-activated channel subfamily M alpha 1)
- KLF4 (KLF transcription factor 4)
- KLF6 (KLF transcription factor 6)
- LDLR (low density lipoprotein receptor)
- LDOC1 (LDOC1 regulator of NFKB signaling)
- LEPR (leptin receptor)
- LETMD1 (LETM1 domain containing 1)
- LGALS3 (galectin 3)
- LGALS8 (galectin 8)
- LPIN1 (lipin 1)
- LSS (lanosterol synthase)
- LTA4H (leukotriene A4 hydrolase)
- LXN (latexin)
- MAF (MAF bZIP transcription factor)
- MAFF (MAF bZIP transcription factor F)
- MAOA (monoamine oxidase A)
- MET (MET proto-oncogene, receptor tyrosine kinase)
- MINDY1 (MINDY lysine 48 deubiquitinase 1)
- MMD (monocyte to macrophage differentiation associated)
- MNT (MAX network transcriptional repressor)
- MSMO1 (methylsterol monooxygenase 1)
- MTMR11 (myotubularin related protein 11)
- MXI1 (MAX interactor 1, dimerization protein)
- MYLK (myosin light chain kinase)
- MYOF (myoferlin)
- N4BP2L1 (NEDD4 binding protein 2 like 1)
- NPC1 (NPC intracellular cholesterol transporter 1)
- NPIPA1 (nuclear pore complex interacting protein family member A1)
- NR4A2 (nuclear receptor subfamily 4 group A member 2)
- NT5E (5'-nucleotidase ecto)
- OPTN (optineurin)
- ORAI3 (ORAI calcium release-activated calcium modulator 3)
- PAPSS2 (3'-phosphoadenosine 5'-phosphosulfate synthase 2)
- PAWR (pro-apoptotic WT1 regulator)
- PCBP2 (poly(rC) binding protein 2)
- PDCD4 (programmed cell death 4)
- PDGFC (platelet derived growth factor C)
- PGLS (6-phosphogluconolactonase)
- PKD1P1 (polycystin 1, transient receptor potential channel interacting pseudogene 1)
- PLAAT3 (phospholipase A and acyltransferase 3)
- PLCB1 (phospholipase C beta 1)
- PLEKHA5 (pleckstrin homology domain containing A5)
- PNRC1 (proline rich nuclear receptor coactivator 1)
- QARS
- RBKS (ribokinase)
- RBM34 (RNA binding motif protein 34)
- RELB (RELB proto-oncogene, NF-kB subunit)
- RPL36 (ribosomal protein L36)
- RPL38 (ribosomal protein L38)
- RPS11 (ribosomal protein S11)
- SAMD4A (sterile alpha motif domain containing 4A)
- SCD (stearoyl-CoA desaturase)
- SFXN3 (sideroflexin 3)
- SLC12A2 (solute carrier family 12 member 2)
- SLC1A1 (solute carrier family 1 member 1)
- SORBS2 (sorbin and SH3 domain containing 2)
- SULT1A1 (sulfotransferase family 1A member 1)
- TFPI (tissue factor pathway inhibitor)
- TFPI2 (tissue factor pathway inhibitor 2)
- TM4SF1 (transmembrane 4 L six family member 1)
- TMEM135 (transmembrane protein 135)
- TNFAIP2 (TNF alpha induced protein 2)
- TPP1 (tripeptidyl peptidase 1)
- TRIB2 (tribbles pseudokinase 2)
- TSC22D3 (TSC22 domain family member 3)
- TXNIP (thioredoxin interacting protein)
- VAT1 (vesicle amine transport 1)
- VDAC1 (voltage dependent anion channel 1)
- WDR19 (WD repeat domain 19)
- YPEL5 (yippee like 5)
- ZBTB16 (zinc finger and BTB domain containing 16)
- ZNF277 (zinc finger protein 277)

Down-regulated or lower (157):
ZWINT, TRIP13, GGH, CHEK2, CDK2, TSPAN13, CDC25A, KRT5, RFC2, TMED9, CDC7, CDCA3, TMPO, EIF4EBP1, MLLT11, KIF18B, YKT6, EZH2, PRC1, HAT1, HMMR, E2F2, PFN2, KIF11, TK1,
BRCA1, BUB1, KIAA0485, CDC6, GINS2, VRK1, DPT, CSRP2, ASPM, CKS1B, PYCR1, DLGAP5, PLK4, LMNB1, G0S2, GINS3, MCAM, ASF1B, LRRC17, MAD2L1, SHCBP1, POLR3K, CENPU, MIS18A, MCM2,
CDC42, MYCBP, FANCI, GCLM, CDKN3, MCM3, FKBP14, DHFR, RRM2, ATAD2, CENPA, MCM5, MCM10, NUSAP1, WDHD1, GINS4, NCAPG2, RAD51, PCP4, RFC5, CCNA2, FEN1, MYBL2, SMC4, SKP2,
SUV39H1, MKI67, KIF20A, MELK, LRRC59, PHGDH, E2F8, DONSON, RNASEH2A, NUDT1, CSTA, RGS2, TACC3, CDC45, PRIM1, RFC4, SPDL1, CCNB2, NEIL3, PBK, AURKB, CENPE, OIP5, ECT2, CDC20,
CEP55, TIMELESS, TTK, EXO1, ORC6, AURKA, SDF2L1, APOBEC3B, TOP2A, NCAPH, DSCC1, RGS1, KIF23, SPC25, SMC2, BCHE, DTL, POLE2, CDCA4, KIF14, GINS1, POLA2, SPAG5, NEK2, RFC3,
BIRC5, HJURP, GTSE1, ZWILCH, TUBG1, MCM6, ANP32E, COL3A1, CCND3, PSMC3IP, NCAPG, KIF4A, CENPN, GBP1, STAT1, CDK1, CSE1L, TPX2, NDC80, USP1, SPARCL1, PCLAF, CENPF, RAD54B, FGFR4,
DHRS2, CXCL14, TYMS, UBE2C, KIF15, DNAJC9, RAD51AP1
